Organism: Homo sapiens
Source: CM4AI KOLF21J CRISPRi Gene Perturbation Atlas, Harmonizome

Up-regulated genes (196):
AADACL4, ADAM29, ADGRB1, ADH1A, AKNAD1, AKR7A3, ALDH8A1, AMER3, AMIGO1, ANKRD63, APOBR, AQP7, ARHGEF39, ASB9, ASCL2, ATF7IP, C1orf162, C20orf202, C2CD4A, C4BPA, C4orf17, CA3, CALML6, CAV2, CBY2,
CCR4, CD180, CD8A, CELA2A, CFHR3, CHCHD4, CHD1, CHIT1, CLCA1, CLDN9, CMTM2, CNPPD1, CPAMD8, CPED1, CRX, CYP39A1, DAPL1, DCAF4L2, DCP2, DDAH1, DDX43, DMRTB1, DNAH9, DOCK11, DRD5,
DXO, EDAR, EFCAB8, EGR2, ELAVL4, ENTREP1, EOLA2, EPB41L3, ESPNL, FAIM2, FAM153A, FAM180A, FAM9C, FBXL8, FCAR, FGR, FIBIN, FKBP1C, FNDC8, FRAS1, GGT6, GINS1, GLYR1, GNG13, GOLGA6D,
GOLGA6L4, GPD1, GPR34, GPR78, GSDMB, HECTD2, HMX1, HPR, HPX, HSD11B1L, HSPA1L, ICAM1, IFNE, IL23R, IZUMO3, KIF2B, KIFBP, KLK2, KMO, KRTAP5-2, LACTBL1, LAMC3, LAMP3, LGALS4, LILRA4,
LILRB3, LIN28B, LRRC10B, LRRFIP1, LY6G6C, MCPH1, MID1IP1, MILR1, MORC1, MS4A12, MT1M, MUC20, MX2, MYH6, NGB, NIM1K, NMBR, NPC1L1, NRGN, NUGGC, NUP35, NXPE1, NXPH4, OR6F1, ORM2,
PADI6, PAX7, PCARE, PCDHGA7, PDCD7, PEAK1, PGBDF, PHACTR3, PITX1, PNMA5, POTEI, PPP1R14C, PRKAG3, PRPF38A, PRSS33, PRSS57, PTK6, RAB3GAP2, RERGL, RNF224, RRAD, SASH3, SCN2B, SCRG1, SDR9C7,
SELENOI, SEPTIN14, SERPINB2, SHC4, SLC39A8, SLC6A4, SLC9C2, SLITRK1, SNORC, SNTN, SPDYC, SPINK4, SPINT4, SPNS3, SQOR, STMN4, TBXA2R, TCF23, TCP11, TESPA1, TEX19, TEX35, THRSP, TLR6, TLR7,
TM4SF19, TMEM190, TMPRSS11F, TRIM10, TRIM29, TRPC7, TUBA3D, TZMP1, UGT1A8, UNC45B, USP26, UTS2, VMO1, VSX1, WNT11, WNT6, ZNF37A, ZNF395, ZNF492, ZNF582, ZSWIM2

Silenced gene: ASCL4
